Organism: Homo sapiens
Source: Enrichr library LINCS L1000 Chem Pert
Set type: genes differentially expressed after treatment with a drug or compound
Resource: https://clue.io/

Up-regulated or higher (130):
TOMM34, DLD, NPEPL1, MPZL1, SLC26A1, TGM1, ITSN1, MTA2, LAMB4, ITGB1BP1, AAK1, BNIP3, ZNF33B, CTTN, TGM2, REEP4, SNX11, P2RY13, UBR7, CUL9, L1CAM, CTNNAL1, NTRK2, SFRP1, TBC1D1,
IL16, CDC25C, MTMR4, ID4, PLCE1, MOG, TNFRSF9, HTR5A, HSPG2, KCNF1, IGFALS, RNF167, CASKIN2, PTMA, MAB21L1, WASHC3, YRDC, PRPF4, LRP3, ENPP1, ID3, LMX1B, FSD1, TGFBR2, KCNQ2,
TMT1A, HUNK, DVL1, MIA, OPRM1, ACTL7A, GAR1, RBKS, IDUA, H2BC8, KLHL27, RREB1, USP15, LPAR2, RPAIN, MAP2K7, CCND2, DNAI2, NPDC1, ETS1, LIMCH1, WSB1, SPICE1, TCF3, PPP3R1,
ELOVL6, ARHGEF12, CDC14B, TAF4, KAT8, ADCY9, SYNRG, PEBP1, NEMP1, DNMT1, TXNRD1, EHBP1, PGAM1, IDS, IGHMBP2, KATNA1, KCNMA1, AOX1, CDC42EP1, PLEKHH3, FERMT2, MAPK14, CNPY2, TCP11L1, CNOT4,
ST8SIA2, ICAM2, PLA2G2E, ITPK1, EPM2A, MLEC, PHKA1, PCBD1, ETF1, CXCR5, LDLRAP1, CPD, DNTTIP2, IGF1R, IFNAR1, PAH, KDM6A, TJAP1, GPATCH8, LRFN4, GCLC, PPIC, IREB2, NRXN2, CRYGB,
APMAP, ADAMTS8, CYP2E1, ATN1, YME1L1

Down-regulated or lower (69):
DSCR4, ATP9B, FAM163A, PPP1R17, CPS1-IT1, CD6, DNAJB5, APRT, ZSCAN18, DHRS2, C6orf62, TNFRSF4, AGAP2, CA5BP1, ERG, CHI3L1, HCG4, CSTF1, CSNK2A1, CDH2, TOR1A, CDKN2A, GAP43, CCR9, EIF5A2,
BCLAF1, ST3GAL5, CALCB, KDELR2, ABHD5, ARTN, SLC52A1, ANXA11, ASGR2, DOK4, PUM2, ZNF287, ADCY3, DNAL4, FN1, CSPG4, PVRIG, NXT1, FBXO38, CPS1, CEP85, GULP1, BABAM2, DEPDC5, NTRK2,
ACYP2, CCDC33, ACSBG1, ZNF862, REX1BD, SSBP2, ARPC4, ASMTL-AS1, MELK, CEP135, CENPM, CEP83, AURKA, ADCY2, ATPAF2, CCNF, GP9, CNIH4, DEXI

Gene list: CPC002 HA1E 24H-fenofibrate-10.0
